Set: Genes Down-Regulated In Mouse Microglia During Acute Immune Activation PMID26001565
Species: Homo sapiens
Database: Enrichr library HDSigDB Human 2021
Study: PMID:26001565
Set type: gene signatures collected for Huntington's disease research
Resource: https://www.hdinhd.org/

Genes (988):
ABCA9, ABCB4, ABCC10, ABCC3, ABCC5, ABCD2, ABCD3, ABHD6, ABI3, ABR, ABTB1, ACAA1, ACADM, ACADS, ACOT7, ACOX3, ACP2, ACRBP, ACSS1, ACTR8, ACVR1, ACVR2B, ADAMTS16, ADCY7, ADD1,
ADD3, ADGRE1, ADH5, ADHFE1, ADI1, ADIPOR1, ADRA2A, ADRB2, AGPS, AGTRAP, AIF1, AK3, AKR1E2, AKTIP, ALDH3A2, ALDH3B1, ALDH3B2, ALKBH3, ANAPC13, ANGEL2, ANGPTL1, ANKH, ANKMY2, ANKRA2, ANKRD10,
ANP32A, ANP32CP, ANP32D, AP3D1, AP3M2, APBB1IP, APPL2, APRT, ARHGAP12, ARHGAP17, ARHGAP24, ARHGAP25, ARHGAP4, ARHGAP45, ARHGAP5, ARHGAP9, ARHGDIB, ARHGEF18, ARHGEF6, ARID3A, ARID4A, ARL1, ARL11, ARL4C, ARL5A,
ARL6IP1, ARL6IP4, ARL8A, ARL8B, ARMC10, ARRB1, ARRDC3, ARSA, ARSB, AS3MT, ASAH1, ASB10, ASB13, ASB2, ASB8, ASPH, ATAD2, ATE1, ATG2B, ATG4C, ATP1B3, ATP2C1, ATP5F1C, ATP5IF1, ATP5ME,
ATP5MF, ATP6V0E1, ATP6V1D, ATXN1, B3GNT2, B4GALT4, BBC3, BBS9, BCAS2, BCL2L11, BICD2, BIN1, BIRC6, BLNK, BLVRA, BMPR1A, BNIP3L, BRD8, BRI3, BTBD3, BTK, C8orf44-SGK3, CALCOCO1, CALM2, CALM3,
CAMK1, CAMK2D, CAP1, CAPN3, CARF, CASC3, CASK, CASP2, CASP8, CASP9, CAT, CATSPER3, CBR1, CBX6, CCDC12, CCDC28B, CCDC50, CCND1, CCNDBP1, CCNG1, CCNG2, CCNI, CD180, CD300A, CD300C,
CD33, CD48, CD79B, CD84, CD8A, CD9, CDC123, CDC26, CDK10, CDK5RAP3, CDKAL1, CDKN1B, CDS1, CEACAM21, CEP170, CEP43, CEP63, CEP68, CETN3, CFAP20, CFAP74, CFAP97, CFH, CHCHD7, CHMP1B,
CHST1, CHST8, CIRBP, CIZ1, CKAP4, CKB, CLEC4A, CLEC4C, CLGN, CLK1, CLNS1A, CLTA, CMTM6, CMTM7, CMTM8, CNOT6L, CNOT8, COASY, COLGALT1, COMMD3, COMMD8, CORO1B, CORO7, COTL1, CPSF3,
CRACR2B, CRAT, CRYBA4, CSF1R, CSF3R, CSK, CSNK1E, CTDSP2, CTSD, CTSF, CTSH, CTSO, CTSZ, CTTNBP2NL, CUL1, CUTC, CX3CR1, CXXC5, CYB5A, CYB5R1, CYFIP1, CYP27A1, CYP4V2, CYREN, DAG1,
DCPH1, DCTN5, DCUN1D2, DDAH2, DDB2, DEK, DEPDC7, DHDH, DHRS7, DHX57, DIP2B, DNAJB9, DNAJC7, DNASE2, DNMT1, DNMT3A, DOCK11, DOCK8, DOK1, DOLPP1, DPM1, DPP3, DPP7, DPYSL2, DTWD1,
DTX4, DUSP7, DYNC1I2, E2F2, EBF1, EBF3, EBPL, ECHS1, EDEM1, EHD4, EI24, ELAVL4, ELK3, ELP2, ELP3, ENC1, EPB41L2, ERCC5, ERLIN2, ERMAP, ERP29, ESD, ETAA1, ETFB, ETS1,
ETV5, EVI2A, EYA4, F11R, F8A1, F8A2, F8A3, FADS1, FAHD1, FBXL12, FBXL20, FBXL6, FBXO33, FGD2, FGD4, FGFBP3, FKBP3, FKBP7, FLCN, FLI1, FMNL1, FMNL3, FNBP1, FNIP1, FOXJ2,
FOXN3, FRAT1, FRAT2, FRMD4B, FRS3, FYCO1, GABARAPL1, GABARAPL3, GAK, GAL3ST4, GALNT12, GANC, GARNL3, GCLC, GDF9, GDPD3, GET1, GIMAP6, GINS3, GLI1, GLUL, GMCL1, GMCL2, GNA15, GNAS,
GNG2, GNGT2, GNPDA1, GNPDA2, GNS, GOLM1, GPC2, GPR155, GPR34, GRN, GRSF1, GTF2H2, GTF2H2C, GTF2H2C_2, GTF2I, GTF3A, GUF1, GUSB, H1-0, H1-2, H2AC20, H2AC4, H2AC7, H2AC8, H2BC10,
H2BC11, H2BC21, H2BC4, H2BC5, H2BC6, H2BC7, H2BC8, H6PD, HACD3, HACL2, HADH, HAGHL, HBP1, HDAC2, HEATR5A, HECA, HERC2, HEXA, HHEX, HIGD2A, HIGD2B, HINT2, HK3, HLA-DOB, HLTF,
HMG20A, HMGB1, HOMEZ, HP1BP3, HPGD, HPS3, HPS6, HSCB, HSD17B4, HSD17B8, HSDL1, HSPB3, HYI, ICE2, IDH1, IDH2, IDH3G, IDS, IDUA, IKBKG, IKZF1, IL16, IL6ST, ING4, INPPL1,
INTS6L, IPO13, IRF5, IRF6, IRF8, ISLR, ISOC2, ITGA6, ITM2B, ITPK1, IVNS1ABP, JAM2, JMY, KBTBD7, KCND1, KCNJ2, KCNK13, KCNRG, KCTD12, KCTD2, KCTD6, KHDRBS3, KIAA1755, KIF1B, KIF21B,
KIF2A, KIF9, KLHDC2, KLHL17, KLHL22, KLHL24, KLHL25, KLHL27, KLHL5, KLHL6, KLHL9, KMT5C, KNG1, LAIR1, LAIR2, LAMP1, LARGE1, LASP1, LAT2, LDB1, LHFPL2, LIMS1, LIMS2, LMTK1, LNPEP,
LPIN1, LPXN, LRCH1, LRP1, LRRC3, LRRC45, LRRC8D, LRRCC1, LSM10, LSR, LST1, LY86, LY96, LYL1, LYRM2, LYSMD1, LZTR1, MADD, MAF, MAF1, MAFB, MAGEE1, MAN1A2, MAN1C1, MAN2A2,
MAN2B1, MAN2B2, MANEA, MAP1LC3B, MAP1LC3B2, MAP2K1, MAPK14, MAPKAP1, MARCKS, MAT2B, MAZ, MBNL1, MBNL2, MCEE, MCFD2, MDH1, MEF2C, MERTK, MFNG, MFSD11, MIB2, MID1IP1, MKRN1, MKRN4P, MMD,
MOCS2, MORC3, MRPL36, MRPL57, MRPS31, MSRB2, MTCH1, MTDH, MTMR11, MTMR6, MTRF1, MTSS1, MTUS1, MYADM, MYLIP, MYLK2, MYO1F, NAGK, NAGLU, NAT1, NAT2, NBR1, NCKAP1L, NDFIP1, NDFIP2,
NDUFA10, NDUFA13, NDUFA9, NDUFB5, NDUFB8, NDUFB9, NDUFS6, NEK3, NEK4, NEK7, NENF, NFAM1, NFATC1, NFIC, NGRN, NIN, NIPA1, NIPBL, NMRAL1, NONO, NPTN, NR1D2, NRARP, NRBF2, NRIP1,
NRP1, NSD1, NUAK1, NUDT16L1, NUDT4, NUDT7, NUDT9, NUMB, OAS1, OGA, OGT, OLFML3, OMA1, OPHN1, OR5V1, ORAI3, OSBPL8, OSGEP, OSTM1, OXCT1, OXR1, P2RX7, P2RY12, P2RY13, PAFAH1B3,
PAIP2, PAK1, PAN3, PANK2, PAPSS1, PAQR7, PARP1, PARVG, PBRM1, PBX2, PCCB, PCDHB5, PCMT1, PCMTD1, PCMTD2, PCYOX1, PDE3B, PDIA3, PECR, PEX26, PFKFB4, PFN2, PGPEP1, PHF14, PHKB,
PHOSPHO2, PHTF2, PIDD1, PIGK, PIK3C3, PIK3CG, PIK3R4, PIP4K2A, PIP4P2, PJA2, PKIG, PKN1, PLA1A, PLAU, PLCB2, PLCL2, PLD4, PLEKHA2, PLEKHF2, PLPPR2, PLXDC1, PLXDC2, PMP22, PNPLA1, PNPLA6,
PNPLA7, PNPLA8, PNPO, PNRC1, PNRC2, POGLUT3, POLG2, POLI, POLR2G, POMP, POU2F1, PPFIBP2, PPM1H, PPM1L, PPP1CA, PPP3CA, PPT1, PRKCA, PRKRA, PROSER3, PRPF19, PRPSAP2, PRR13, PRR18, PRUNE1,
PSKH1, PSMB9, PSTK, PTGS1, PTP4A2, PTPN6, PTPRA, PTPRO, PTS, PTTG1IP, PYCARD, PYGB, PYGO2, RAB11FIP5, RAB35, RAB39A, RAB3A, RAB3IP, RAB40C, RAB6B, RAD50, RALB, RAN, RAP2A, RAPGEF1,
RASGRP3, RASSF3, RB1, RBL1, RCAN3, RCBTB2, RDM1, REEP5, RENBP, REPIN1, REXO2, RFC2, RGL2, RGS10, RGS19, RGS2, RHOB, RHOBTB2, RIN2, RMND1, RNASE6, RNF103, RNF135, RNF14, RNF145,
RNF166, RNF167, RNF181, RNF5, RO60, ROCK2, RORA, RP2, RP9, RPA1, RPAP2, RPS6KA1, RRAGC, RREB1, RRM2B, RSRP1, RTN4IP1, RTN4RL1, RUFY2, SALL1, SALL2, SAMHD1, SAMTOR, SAP30L, SCAMP2,
SCAMP5, SCARB2, SCOC, SDHD, SEC11C, SEC14L1, SEC61G, SELENOH, SELENOP, SEMA4B, SEMA4D, SEMA4G, SEMA6D, SERPINE2, SERPINF1, SESN1, SETD2, SETD3, SFI1, SFT2D2, SGK3, SGPP1, SGSH, SH2D3C, SH3GLB1,
SH3KBP1, SIGLEC6, SIRT7, SLAMF9, SLC12A2, SLC15A4, SLC16A6, SLC25A37, SLC25A4, SLC25A40, SLC25A45, SLC26A11, SLC2A5, SLC2A9, SLC35E3, SLC35H1, SLC36A1, SLC37A2, SLC40A1, SLC41A3, SLC44A2, SLC45A4, SLC46A3, SLC7A8, SLC8A1,
SLCO2B1, SLMAP, SMAD3, SMARCA2, SNCA, SNCAIP, SNN, SNRK, SNTA1, SNX13, SNX2, SNX25, SNX5, SNX8, SOD1, SPARC, SPART, SPCS3, SPHK2, SPIRE1, SRPK3, SS18L1, SSBP1, ST3GAL5, ST3GAL6,
ST6GAL1, ST6GALNAC4, ST8SIA4, STAMBPL1, STARD3, STARD3NL, STARD5, STARD8, STK24, STK38, STK4, STX2, STX7, SUCLG1, SUMF1, SUSD3, TACR2, TALDO1, TBC1D19, TBXAS1, TCEAL1, TCIM, TCIRG1, TEF, TEP1,
TERF1, TESK2, TGFBI, TGFBR1, TGFBRAP1, THAP11, THAP3, THRSP, THTPA, TIA1, TIAL1, TIMP2, TIPE2, TJP1, TK2, TKT, TLK1, TLR12P, TLR4, TMED10, TMED4, TMEM100, TMEM109, TMEM119, TMEM134,
TMEM135, TMEM143, TMEM144, TMEM175, TMEM177, TMEM41A, TMEM50A, TMEM50B, TMEM59, TMEM60, TMEM65, TMEM86A, TMSB4X, TNFRSF21, TNFSF13B, TNNI2, TOP2B, TP53INP1, TPCN1, TPI1, TPM1, TPP1, TPPP, TPTEP2-CSNK1E, TRAM1,
TRAPPC2, TRAPPC2L, TREM2, TRIM21, TRIM23, TRIM33, TRIM36, TRIM65, TRIM68, TRIM8, TRIT1, TRUB2, TSLIG1, TSPAN14, TSPAN18, TSPAN3, TSPYL1, TSPYL6, TTC13, TTC33, TTC5, TUBB2A, TUBB2B, TUBGCP5, TWF2,
TWNK, TXNDC15, UAP1L1, UBE2I, UBE4B, UBL3, UBQLN2, UHRF2, ULK1, UNC13B, UNC50, UNK, UPK1B, UROD, USF1, USF2, USP12, USP33, USP8, VAMP1, VANGL2, VLDLR, VPS13C, VPS18, VPS26B,
VPS26C, VPS33A, VPS54, WAS, WDR44, WHRN, WIPF1, WSCD1, WWP1, XPA, YIPF1, YKT6, YPEL3, YWHAH, ZBED3, ZBTB24, ZBTB38, ZBTB44, ZBTB5, ZC3H8, ZCWPW1, ZDHHC14, ZDHHC9, ZEB2, ZFP3,
ZFP30, ZFP62, ZFP69, ZFYVE21, ZMYM3, ZMYND11, ZNF107, ZNF208, ZNF212, ZNF219, ZNF3, ZNF324, ZNF324B, ZNF329, ZNF354A, ZNF354B, ZNF394, ZNF398, ZNF449, ZNF467, ZNF471, ZNF493, ZNF512, ZNF600, ZNF606,
ZNF608, ZNF644, ZNF652, ZNF691, ZNF710, ZNF729, ZNF770, ZNF780A, ZNF780B, ZNF880, ZNF91, ZNF99, ZNRF2
